Gene set: Candesartan-1300 mg/kg in CMC-Rat-Kidney-3d
Species: Rattus norvegicus
Database: Enrichr library DrugMatrix
Set type: genes differentially expressed in rat or human cells and tissues after a compound
Resource: https://ntp.niehs.nih.gov/drugmatrix/

Up-regulated or higher (288):
Snx2, Rsad2, Fos, Afg3l2, Mark1, Retsat, Tmem256, Washc2c, Ubr5, Tubb4b, Ppp1ca, Tm9sf2, Cd74, Rarres2, Prss8, Khk, Podxl, Cand1, Cox7b, Myc, Cxcl12, Pnrc1, Sdcbp, Minpp1, Nfe2l2,
Sparcl1, Tsc22d1, Srsf5, Fbln5, Rec114, Kgd4, G0s2, Nr1h4, Klf4, Mrpl32, Cebpd, Arhgap10, Phb2, Ezr, Gsta3, Srsf11, Cops9, Klf6, Chchd3, Fbp1, Bmal1, Sparc, Gars1, Sfrp2, Rgs2,
Gstt3, Dennd5a, Dusp11, Bag3, Tff3, Hnrnpm, UGT1A6, Hadh, Lyz2, Dpp4, Churc1, Csde1, Wtap, Slc25a4, Uqcrh, LOC100125365, Maged2, Anxa1, Eif2ak1, Ivd, Slc6a18, Mccc1, Gadd45a, Slc22a1, Rps17,
Atp6v1c1, Tmlhe, Eif5, Grhpr, Psmd3, HIST1H4B, Sephs1, Vegfa, Depp1, Per1, Pfdn1, Id3, Pdcd6, Acly, Selenop, Dnpep, Fam111a, Gc, Mrpl53, Ier2, Rab5a, Decr1, Cox7a2l, Herpud1, Egr2,
Grpel1, Mrps23, Fgf9, Tnfsf12, Sypl1, Slc38a2, Ugdh, Ccn2, Psmc2, Cltc, Dpp7, Col6a3, Atf3, Tjp1, Sult1a1, Kcna2, Sft2d1, Id1, Psmb7, Acaa2, Cyp2u1, Psph, Nudt4, Fahd2a, Haao,
Mgat4b, Pex5, Rtn1, Jun, Bambi, Anapc11, C5h1orf210, Pamr1, Kifc1, Ppp3cb, Thnsl2, Slc6a8, Copb2, Tarbp2, Adamts1, Tyrobp, Ammecr1l, Ube2b, Marchf6, Pccb, Ccdc12, Sik1, Echdc2, Gdi2, Prph,
Cmpk1, Vmp1, Acox1, Kmo, Ogfrl1, Ndufa10l1, Chmp5, Igfbp3, Adora3, Mrps25, Apoc1, Mpc1, Cpt1a, Slc3a1, Mcee, Crb3, Rps11, Larp4b, Gstp1, Prdx1, Hspa8, Mecom, Slc2a1, Ephx2, Ptcd3,
Atp6v1h, Son, Ifrd1, Hspe1, Txnip, Trim35, Gclc, Aadat, F5, Cndp1, Tnfrsf12a, Hadhb, Me1, Anp32e, Ankrd37, Akr1a1, Gnb1, Atp6v0b, Aifm1, Snx3, Col4a5, Mif, Rpl12, Slc37a4, Slco1a8,
Btg2, Rab11a, Txndc15, Bkgd, Nr1h2, Glul, Fth1, Acsl4, Copa, Tst, Slc25a25, Stk3, Oplah, Atp1b1, Osgin1, Tspan3, Ywhah, Zfp638, Xpo1, Sult1c2a, Pfdn5, Nap1l4, Slc25a33, Zfand6, Dusp5,
Timm13, Kctd6, Psmd13, Naxd, Maf1, Tns1, Nid2, Cpeb4, Ddc, Etfb, Tbca, Selenof, Serp1, Psmb4, Lypla1, Hao2, Glod5, Tmem150a, Ncbp1, Ehhadh, Dram2, Npm1, Nlgn2, Rbbp7, Cmbl,
Rpl39, Vps51, Zfp36l1, Glyatl2, F3, Pelo, Rhoa, Ppp2ca, Bsg, Kank1, Cops6, Tgif1, Igfbp2, Vkorc1, Zfp36, Nop53, Kdelr1, Slc22a2, Hspa5, Ubl3, Pecr, Sorbs1, Esd, Cfi, Tacr1,
Coq3, Tpcn1, Ren, Pbld1, Cdv3l1, Manba, Pan3, Slc25a30, Atp5f1c, Gem, Mrps33, Sertad1, Btf3

Down-regulated or lower (312):
Abhd14a, Abhd14b, Abhd17c, Acadl, Acadm, Acp5, Acss2, Actl6a, Acy1, Adss2, Agxt2, Ak3, Ak4, Akr1b1, Akr7a3, Alad, Aldh6a1, Anapc15, Anapc5, Anpep, Anxa5, Ap2m1, Apcs, Apoe, Araf,
Arhgdib, Arid2, Arl2bp, Arl6ip5, Arpin, Atg12, Atp2b1, Atp5f1a, Atp5f1d, Atp5mc2, Atp5mc3, Atp5pb, Atp5po, Atp6ap2, Atp6v1f, Babam1, Bckdk, Bola1, Bri3, C1h11orf58, C1qbp, C1qc, Calb1, Calm2, Calm3,
Ccng1, Ccz1, Cd63, Cdc42, Cdh1, Cdhr5, Cdipt, Ces1c, Cfl1, Cisd1, Cisd3, Clcn1, Clpx, Cltrn, Cnn3, Cnpy3, Coa5, Comt, Cope, Cops4, Copz1, Coq7, Cotl1, Cox14, Cox5a,
Cpd, Cpne3, Crtap, Cryab, Csad, Csrp1, Ctsd, Ctsh, Ctss, Cux1-ps1, Cxxc5, Cyb5b, Cyp2e1, Dab2ip, Dao, Dcn, Defb1, Dhrs11, Dio1, Dsp, Dusp2, Dusp7, Dynll1, Echs1, Egf,
Egln1, Eif3g, Eif4a1, Emc10, Emc3, Epcam, Etnk1, Ewsr1, Faap24, Fah, Fbxo9, Fh, Flna, Fmc1, Fmo3, Folr1, Fyttd1, G6pc1, Gabarap, Galm, Gatm, Gbe1, Gclm, Get4, Ggh,
Gpm6a, Gpx3, Gsta2, Guk1, H1f0, Hand1, Hoga1, Hp1bp3, Hpn, Hsd11b2, Iah1, Ibsp, Id2, Idh3g, Igfbp5, Inhbe, Ints14, Irak2, Irf2bpl, Itgb1, Jtb, Kiaa1191, Klf9, Pnp, Krt7,
Laptm4b, Ldha, Ldhb, LOC100910973, LOC103690178, LOC685548, LOC690109, Lrba, Lrpap1, Lypla2, Lyplal1, Macrod1, Macroh2a1, Mavs, Mdh2, Mgat3, Mmp14, Mrfap1, Mrpl17, Mrpl18, Mrpl41, Mrps16, Msrb1, Mtarc2, Ndrg1,
Ndufa3, Ndufb10, Ndufb11, Ndufb5, Ndufb7, Ndufs7, Ndufv2, Nedd8, Nherf1, Ninj1, Nit1, Nit2, Nme2, Npc2, Nptxr, Odc1, Ola1, Ostf1, P4hb, Pacc1, Pah, Palm2akap2, Pck1, Pcolce, Pdcd6ip,
Pdia3, Pdk2, Perp, Pgam1, Pgcka1, Pgk1, Pitrm1, Pklr, Plau, Plekhb2, Plpbp, Ppp2r1b, Prdx2, Prlr, Prodh2, Psat1, Psma2, Psma4, Psma5, Psma6, Psmb3, Psmc1, Psme1, Psmg1, Pts,
Pttg1ip, Pyroxd2, Qki, Rab11b, Rab11fip5, Rack1, Ran, Ranbp1, Rbis, Rbm10, Rbp1, RGD1561181, RGD1565157, Rida, Rin2, Rnf128, Rpl10, Rpl29, Rpl6, Rps10, Rps15, Rps19, Rps6, Rps8, S100a1,
S100a16, S100a4, Samm50, Sarnp, Sat2, Selenow, Sert1, Sesn1, Sgta, Sh3bgrl3, Shmt2, Slc22a5, Slc25a10, Slc25a3, Slc29a3, Slc4a4, Slc7a12, Smad5, Smco4, Smim7, Smpd1, Snx6, Sod1, Sod2, Spcs3,
Spp1, Spp2, Sptbn1, Src, St3gal6, Sub1, Dst, Swi5, Taf13, Tceal9, Tgoln2, Thap4, Timm10, Timm8a1, Tmbim6, Tmed10, Tmed2, Tmed9, Tpm4, Tsc22d4, Tuba1b, Txn1, Ugp2, Umod, Upb1,
Uqcrc2, Urod, Use1, Usp14, Vdac2, Vdac3, Vps25, Vps29, Wdfy1, Wdr13, Wdr83os, Zfp36l2
